Organism: Homo sapiens
Source: Enrichr library LINCS L1000 Chem Pert
Set type: genes differentially expressed after treatment with a drug or compound
Resource: https://clue.io/

Up-regulated or higher (63):
PRL, LOXL1, RFC2, ATP6V1E1, CD81, USP14, APBB2, NREP, ADRA1A, MBNL2, HSP90B1, DCAF11, AASS, CDHR1, NFKBIB, AMZ2, DPF2, CEP104, ERGIC3, METTL4, DKFZP434A062, PPP2R5D, MYO1F, HMBS, PTK2B,
ALDH3A1, CUL9, ASB4, KCND3, KIRREL1, ERAP1, NTRK2, BAZ2A, DKC1, CTRB2, KCNF1, TMEM258, NRG1, APEH, RPAP1, ZNF586, DICER1, AGRN, TAPBPL, TLE6, EP300, PSMD10, LONP2, ACTL7A, TBC1D1,
C2orf68, ALDOB, DTL, CLN3, SIGLEC8, DIPK2B, ITGB3, TAFAZZIN, ERLIN1, BNC2, MAPRE3, IL16, SYNGR3

Down-regulated or lower (11):
ATP8B2, ATXN2L, CCDC33, CEP135, COPA, CREBBP, MTCL1, NRSN2, NRTN, PDE4DIP, PPID

Gene list: CPC012 MCF7 6H-ossk 645683-10.0
